Baicalin_A-172
Homo sapiens, Harmonizome dataset Tahoe Therapeutics Tahoe 100M Perturbation Atlas

Baicalin perturbation in A-172 cell line (Tahoe Therapeutics)

Set type: drug perturbation
Association: gene-drug perturbation associations by differential expression of gene following drug perturbation
Measurement: gene expression by RNA-seq

Increased expression (100):
- CDH13 (cadherin 13)
- TRIO (trio Rho guanine nucleotide exchange factor)
- COL5A1 (collagen type V alpha 1 chain)
- SERPINE1 (serpin family E member 1)
- PODXL (podocalyxin like)
- ADAMTS6 (ADAM metallopeptidase with thrombospondin type 1 motif 6)
- ABCA1 (ATP binding cassette subfamily A member 1)
- SPARC (secreted protein acidic and cysteine rich)
- IGFBP3 (insulin like growth factor binding protein 3)
- NAV1 (neuron navigator 1)
- SLC39A11 (solute carrier family 39 member 11)
- DST (dystonin)
- FN1 (fibronectin 1)
- MAP4K4 (mitogen-activated protein kinase kinase kinase kinase 4)
- CACNA2D3 (calcium voltage-gated channel auxiliary subunit alpha2delta 3)
- FLNA (filamin A)
- ABL2 (ABL proto-oncogene 2, non-receptor tyrosine kinase)
- KCNQ5 (potassium voltage-gated channel subfamily Q member 5)
- MACF1 (microtubule actin crosslinking factor 1)
- EGFR (epidermal growth factor receptor)
- COL8A1 (collagen type VIII alpha 1 chain)
- KCNMA1 (potassium calcium-activated channel subfamily M alpha 1)
- AHNAK (AHNAK nucleoprotein)
- PBX3 (PBX homeobox 3)
- ZC3HAV1 (zinc finger CCCH-type containing, antiviral 1)
- MAP1B (microtubule associated protein 1B)
- EFNA5 (ephrin A5)
- SPTBN1 (spectrin beta, non-erythrocytic 1)
- ASPH (aspartate beta-hydroxylase)
- CYTH3 (cytohesin 3)
- AKAP12 (A-kinase anchoring protein 12)
- IFIT2 (interferon induced protein with tetratricopeptide repeats 2)
- FNDC3B (fibronectin type III domain containing 3B)
- MSN (moesin)
- FLNB (filamin B)
- MYOF (myoferlin)
- HIVEP2 (HIVEP zinc finger 2)
- RUNX1 (RUNX family transcription factor 1)
- IGFN1 (immunoglobulin like and fibronectin type III domain containing 1)
- NAV2 (neuron navigator 2)
- MYH9 (myosin heavy chain 9)
- PLEC (plectin)
- AUTS2 (activator of transcription and developmental regulator AUTS2)
- FSTL1 (follistatin like 1)
- PALM2AKAP2 (PALM2 and AKAP2 fusion)
- IGF2BP2 (insulin like growth factor 2 mRNA binding protein 2)
- PTPN14 (protein tyrosine phosphatase non-receptor type 14)
- AGAP1 (ArfGAP with GTPase domain, ankyrin repeat and PH domain 1)
- COPA (coat protein complex I subunit alpha)
- LAMC1 (laminin subunit gamma 1)
- INTS6 (integrator complex subunit 6)
- PRELID2 (PRELI domain containing 2)
- PLAT (plasminogen activator, tissue type)
- GBE1 (1,4-alpha-glucan branching enzyme 1)
- DCLK2 (doublecortin like kinase 2)
- MCL1 (MCL1 apoptosis regulator, BCL2 family member)
- ADAM9 (ADAM metallopeptidase domain 9)
- DOCK5 (dedicator of cytokinesis 5)
- VCL (vinculin)
- CUX1 (cut like homeobox 1)
- HDAC9 (histone deacetylase 9)
- ABI3BP (ABI family member 3 binding protein)
- SPTAN1 (spectrin alpha, non-erythrocytic 1)
- SEMA5A (semaphorin 5A)
- SEPTIN9 (septin 9)
- NCOR2 (nuclear receptor corepressor 2)
- RASAL2 (RAS protein activator like 2)
- SORBS2 (sorbin and SH3 domain containing 2)
- SDK1 (sidekick cell adhesion molecule 1)
- MSI2 (musashi RNA binding protein 2)
- CTNNA1 (catenin alpha 1)
- L1CAM (L1 cell adhesion molecule)
- RNF144A (ring finger protein 144A)
- PDE10A (phosphodiesterase 10A)
- ITGA3 (integrin subunit alpha 3)
- TFPI (tissue factor pathway inhibitor)
- TENM3 (teneurin transmembrane protein 3)
- TIMP2 (TIMP metallopeptidase inhibitor 2)
- HIVEP3 (HIVEP zinc finger 3)
- DGKG (diacylglycerol kinase gamma)
- RPS6KA2 (ribosomal protein S6 kinase A2)
- EXT1 (exostosin glycosyltransferase 1)
- PIEZO1 (piezo type mechanosensitive ion channel component 1 (Er blood group))
- PLXNA2 (plexin A2)
- CD44 (CD44 molecule (IN blood group))
- UAP1 (UDP-N-acetylglucosamine pyrophosphorylase 1)
- ZFP36L1 (ZFP36 like 1 zinc finger CCCH-type)
- HNRNPA2B1 (heterogeneous nuclear ribonucleoprotein A2/B1)
- DIP2C (DIP2 acetate--CoA ligase C (putative))
- RIGI (RNA sensor RIG-I)
- ANKRD11 (ankyrin repeat domain 11)
- DSPP (dentin sialophosphoprotein)
- CEP170 (centrosomal protein 170)
- FLT1 (fms related receptor tyrosine kinase 1)
- ZEB1 (zinc finger E-box binding homeobox 1)
- MED13L (mediator complex subunit 13L)
- PDE4D (phosphodiesterase 4D)
- COL5A2 (collagen type V alpha 2 chain)
- NEK7 (NIMA related kinase 7)
- ALCAM (activated leukocyte cell adhesion molecule)

Decreased expression (100):
GAPDH, MT2A, TMSB10, VIM, DCBLD2, B2M, HLA-B, FBN1, PTMA, CSTB, COL3A1, EIF1, S100A6, S100A10, IFITM3, COL1A2, HSPA5, TPT1, HSP90B1, THBS2, FTH1, HLA-E, IFITM1, FTL, RPL12,
RPL35A, NAP1L1, DLG1, MEIS2, RPS3, RPS8, SH3BP5, RPLP1, HLA-C, RPL26, ARL6IP1, RPL23, RPL28, RACK1, NDRG1, RPS6, RHOBTB3, RPL36, LOC102724023, SCD, RPS19, RPL34, RPL19, SQSTM1, TXNIP,
H3-3B, ANXA2, CD99, TMSB4X, RPLP2, RPL37A, MYL12A, RNF168, ID1, IFI6, CALM2, RPL35, STC1, TMOD1, AKAP9, RPS24, DPYSL3, MT1X, NPR2, PNISR, TM4SF1, MAP3K2, GOLGA4, RAD21, S100A4,
RPL31, GNAS, TRIM56, RPS13, GPC6, OGA, RPS27, UBE2B, IFI16, SEC61G, PSMA7, RPS27A, NGLY1, PRRC2C, LGALS1, CAVIN1, RPS12, ATP5F1E, RBM25, VDAC1, RPS16, UBC, WDR45B, FAM162A, RPS5
